aciclovir-4683
Homo sapiens, Harmonizome dataset CMAP Signatures of Differentially Expressed Genes for Small Molecules

Set type: small molecule perturbation
Association: gene-small molecule associations by differential expression of gene following small molecule perturbation
Measurement: gene expression by microarray

Increased expression (98):
- ADAM11 (ADAM metallopeptidase domain 11)
- ADGRB2 (adhesion G protein-coupled receptor B2)
- AKAP8L (A-kinase anchoring protein 8 like)
- ANP32A (acidic nuclear phosphoprotein 32 family member A)
- APC (APC regulator of Wnt signaling pathway)
- ARAP1 (ArfGAP with RhoGAP domain, ankyrin repeat and PH domain 1)
- ARK2N (arkadia (RNF111) N-terminal like PKA signaling regulator 2N)
- ARSB (arylsulfatase B)
- ATP11A (ATPase phospholipid transporting 11A)
- B9D2 (B9 domain containing 2)
- BCL2L10 (BCL2 like 10)
- CA5B (carbonic anhydrase 5B)
- CALD1 (caldesmon 1)
- CD58 (CD58 molecule)
- CDH10 (cadherin 10)
- CDH4 (cadherin 4)
- CDK20 (cyclin dependent kinase 20)
- COX6A2 (cytochrome c oxidase subunit 6A2)
- CSPP1 (centrosome and spindle pole associated protein 1)
- CUL3 (cullin 3)
- CXCR4 (C-X-C motif chemokine receptor 4)
- DGKA (diacylglycerol kinase alpha)
- DOK4 (docking protein 4)
- E2F4 (E2F transcription factor 4)
- EML2 (EMAP like 2)
- ENG (endoglin)
- ENPEP (glutamyl aminopeptidase)
- ERLIN1 (ER lipid raft associated 1)
- ETS1 (ETS proto-oncogene 1, transcription factor)
- EZH1 (enhancer of zeste 1 polycomb repressive complex 2 subunit)
- FBRS (fibrosin)
- FDPS (farnesyl diphosphate synthase)
- FGF6 (fibroblast growth factor 6)
- FN1 (fibronectin 1)
- FOS (Fos proto-oncogene, AP-1 transcription factor subunit)
- FUT6 (fucosyltransferase 6)
- GAD2 (glutamate decarboxylase 2)
- GGA2 (golgi associated, gamma adaptin ear containing, ARF binding protein 2)
- GK (glycerol kinase)
- GPR19 (G protein-coupled receptor 19)
- HAO2 (hydroxyacid oxidase 2)
- HSF1 (heat shock transcription factor 1)
- HTR7 (5-hydroxytryptamine receptor 7)
- ISG20L2 (interferon stimulated exonuclease gene 20 like 2)
- JRK (Jrk helix-turn-helix protein)
- KCNQ1 (potassium voltage-gated channel subfamily Q member 1)
- KCTD13 (potassium channel tetramerization domain containing 13)
- KIF1C (kinesin family member 1C)
- KMT2A (lysine methyltransferase 2A)
- LAMB4 (laminin subunit beta 4)
- LINC00260 (long independently transcribed non-coding RNA 260)
- LRRFIP1 (LRR binding FLII interacting protein 1)
- MORC1 (MORC family CW-type zinc finger 1)
- MRC2 (mannose receptor C-type 2)
- MRTFA (myocardin related transcription factor A)
- NOL4 (nucleolar protein 4)
- NR4A1 (nuclear receptor subfamily 4 group A member 1)
- NRP1 (neuropilin 1)
- NSD3 (nuclear receptor binding SET domain protein 3)
- NSUN6 (NOP2/Sun RNA methyltransferase 6)
- OTULINL (OTU deubiquitinase with linear linkage specificity like)
- PATZ1 (POZ/BTB and AT hook containing zinc finger 1)
- PDCD2 (programmed cell death 2)
- PDGFRA (platelet derived growth factor receptor alpha)
- PIK3IP1 (phosphoinositide-3-kinase interacting protein 1)
- PNPLA2 (patatin like domain 2, triacylglycerol lipase)
- PPIL2 (peptidylprolyl isomerase like 2)
- PQBP1 (polyglutamine binding protein 1)
- PTBP3 (polypyrimidine tract binding protein 3)
- PVR (PVR cell adhesion molecule)
- RAB6A (RAB6A, member RAS oncogene family)
- RERE (arginine-glutamic acid dipeptide repeats)
- RGS5 (regulator of G protein signaling 5)
- RPS14 (ribosomal protein S14)
- RTCA (RNA 3'-terminal phosphate cyclase)
- SARM1 (sterile alpha and TIR motif containing 1)
- SBNO1 (strawberry notch homolog 1)
- SCAMP1 (secretory carrier membrane protein 1)
- SEMA3B (semaphorin 3B)
- SEMA3F (semaphorin 3F)
- SLC10A2 (solute carrier family 10 member 2)
- SLC44A1 (solute carrier family 44 member 1)
- SRSF5 (serine and arginine rich splicing factor 5)
- SS18 (SS18 subunit of BAF chromatin remodeling complex)
- SULT1C2 (sulfotransferase family 1C member 2)
- TCP10L (t-complex 10 like)
- TDRD1 (tudor domain containing 1)
- TLE4 (TLE family member 4, transcriptional corepressor)
- TNXB (tenascin XB)
- TP53I11 (tumor protein p53 inducible protein 11)
- TPM1 (tropomyosin 1)
- TXK (TXK tyrosine kinase)
- VTN (vitronectin)
- WSB1 (WD repeat and SOCS box containing 1)
- XDH (xanthine dehydrogenase)
- ZBED4 (zinc finger BED-type containing 4)
- ZHX3 (zinc fingers and homeoboxes 3)
- ZNF236 (zinc finger protein 236)

Decreased expression (99):
DUOX2, SCD5, ROM1, EFNA3, RPH3AL, ADAM23, PRF1, OLFM4, SCN1B, NAG18, BNC1, OR7E47P, MTERF4, ACADSB, FAM13C, TGFBRAP1, GUSBP3, ZNF770, SLC9A3, FOXRED2, ARHGAP24, CTIF, ATAD5, LINC00472, BET1L,
WDR76, RASSF8, GUCY1B2, H2BC17, PLEKHB1, H2BC15, ZNF623, ZNF702P, MYOZ3, GPR27, TNFRSF8, PLD2, NTF3, ARMCX4, ZNF428, ELOA2, FKBP1B, FAM186A, SLC17A2, STEAP4, ST6GALNAC2, RSPH14, TMEM53, HNRNPUL2, FAM110B,
DDX6, HOXC4, ARL14, GPC3, CHRNA10, BDKRB1, ERCC4, CCP110, ECM1, LAMC3, LOC257152, IFT140, CNN1, FOXD2, CORT, CD82, CELA2A, CCT6B, OCA2, NDP, SYNGR3, KRT20, AOC2, B4GALNT1, ZBTB33,
FARP2, ACTG2, STAB2, KIFC1, TRPC5, RIBC2, PDE6B, GPNMB, PADI1, LGALS4, PDE11A, NPIPB15, USP27X, RNF125, SPTBN2, PRPH, JHY, CASS4, TEP1, SLC5A2, NEAT1, AGT, CA11, VPS50
